Epirubicin (hydrochloride)_A-172
Homo sapiens, Harmonizome dataset Tahoe Therapeutics Tahoe 100M Perturbation Atlas

Epirubicin (hydrochloride) perturbation in A-172 cell line (Tahoe Therapeutics)

Set type: drug perturbation
Association: gene-drug perturbation associations by differential expression of gene following drug perturbation
Measurement: gene expression by RNA-seq

Increased expression (100):
- KCNMA1 (potassium calcium-activated channel subfamily M alpha 1)
- PLAT (plasminogen activator, tissue type)
- AKAP12 (A-kinase anchoring protein 12)
- SERPINE1 (serpin family E member 1)
- FTH1 (ferritin heavy chain 1)
- NDRG1 (N-myc downstream regulated 1)
- ZFP36L1 (ZFP36 like 1 zinc finger CCCH-type)
- RPS6 (ribosomal protein S6)
- MYADM (myeloid associated differentiation marker)
- FLNB (filamin B)
- TNIP1 (TNFAIP3 interacting protein 1)
- MDM2 (MDM2 proto-oncogene)
- FLNA (filamin A)
- CSTB (cystatin B)
- PDXK (pyridoxal kinase)
- SLC7A5 (solute carrier family 7 member 5)
- SLC5A3 (solute carrier family 5 member 3)
- EGFR (epidermal growth factor receptor)
- GAPDH (glyceraldehyde-3-phosphate dehydrogenase)
- PEA15 (proliferation and apoptosis adaptor protein 15)
- NFE2L1 (NFE2 like bZIP transcription factor 1)
- CD99 (CD99 molecule (Xg blood group))
- S100A11 (S100 calcium binding protein A11)
- FAM107B (family with sequence similarity 107 member B)
- STC1 (stanniocalcin 1)
- TIMP2 (TIMP metallopeptidase inhibitor 2)
- MACF1 (microtubule actin crosslinking factor 1)
- EEF2 (eukaryotic translation elongation factor 2)
- GDF15 (growth differentiation factor 15)
- RPS2 (ribosomal protein S2)
- PODXL (podocalyxin like)
- RPS3 (ribosomal protein S3)
- LENG8 (leukocyte receptor cluster member 8)
- EZR (ezrin)
- MT2A (metallothionein 2A)
- SRRM2 (serine/arginine repetitive matrix 2)
- AXL (AXL receptor tyrosine kinase)
- RPL37A (ribosomal protein L37a)
- YWHAG (tyrosine 3-monooxygenase/tryptophan 5-monooxygenase activation protein gamma)
- GOLGA4 (golgin A4)
- IL32 (interleukin 32)
- GADD45B (growth arrest and DNA damage inducible beta)
- LMNA (lamin A/C)
- NCOR2 (nuclear receptor corepressor 2)
- ETS1 (ETS proto-oncogene 1, transcription factor)
- FTL (ferritin light chain)
- SIPA1L3 (signal induced proliferation associated 1 like 3)
- TPI1 (triosephosphate isomerase 1)
- PRRC2C (proline rich coiled-coil 2C)
- CRIM1 (cysteine rich transmembrane BMP regulator 1)
- PABPC1 (poly(A) binding protein cytoplasmic 1)
- RPS19 (ribosomal protein S19)
- BHLHE40 (basic helix-loop-helix family member e40)
- EIF1 (eukaryotic translation initiation factor 1)
- EIF4H (eukaryotic translation initiation factor 4H)
- AKAP9 (A-kinase anchoring protein 9)
- DTNA (dystrobrevin alpha)
- ABTB2 (ankyrin repeat and BTB domain containing 2)
- VIM (vimentin)
- MEF2D (myocyte enhancer factor 2D)
- PGAM4 (phosphoglycerate mutase family member 4)
- RND3 (Rho family GTPase 3)
- WSB1 (WD repeat and SOCS box containing 1)
- RPS8 (ribosomal protein S8)
- BAZ2A (bromodomain adjacent to zinc finger domain 2A)
- SHB (SH2 domain containing adaptor protein B)
- PLXNA3 (plexin A3)
- PPP1R15A (protein phosphatase 1 regulatory subunit 15A)
- RPS27 (ribosomal protein S27)
- ITPR1 (inositol 1,4,5-trisphosphate receptor type 1)
- NAMPT (nicotinamide phosphoribosyltransferase)
- NR1D1 (nuclear receptor subfamily 1 group D member 1)
- ANKZF1 (ankyrin repeat and zinc finger peptidyl tRNA hydrolase 1)
- TLN1 (talin 1)
- DLGAP4 (DLG associated protein 4)
- ENO2 (enolase 2)
- PFN1 (profilin 1)
- SLC22A23 (solute carrier family 22 member 23)
- ZMIZ1 (zinc finger MIZ-type containing 1)
- GPRC5A (G protein-coupled receptor class C group 5 member A)
- FGFR1 (fibroblast growth factor receptor 1)
- RPL5 (ribosomal protein L5)
- RPL36 (ribosomal protein L36)
- CLU (clusterin)
- BNIP3 (BCL2 interacting protein 3)
- RARA (retinoic acid receptor alpha)
- NPM1 (nucleophosmin 1)
- RPS12 (ribosomal protein S12)
- REV3L (REV3 like, DNA directed polymerase zeta catalytic subunit)
- PML (PML nuclear body scaffold)
- EPAS1 (endothelial PAS domain protein 1)
- PLD3 (phospholipase D family member 3)
- L1CAM (L1 cell adhesion molecule)
- RPL31 (ribosomal protein L31)
- RPS16 (ribosomal protein S16)
- RPL36A (ribosomal protein L36a)
- ARL8B (ARF like GTPase 8B)
- EEF1G (eukaryotic translation elongation factor 1 gamma)
- KDM6B (lysine demethylase 6B)
- SERTAD2 (SERTA domain containing 2)

Decreased expression (100):
DCBLD2, HSPA5, FBN1, MAP1B, IGFBP3, CD44, AHNAK, NAV1, COL5A2, COL1A2, GLIS3, COL3A1, CANX, THBS2, ARHGEF10, LOX, STAT1, ANXA2, HNRNPA2B1, MEIS2, SCD, RSAD2, ITGB1, DST, EIF2AK2,
AKT3, SAMD9, SUCNR1, IFI16, SMC4, PARP14, CENPF, TMSB4X, MAP4, RIGI, RAI14, APP, RHOBTB3, NHS, TPM4, HSP90B1, CDH2, DKK3, ADAMTS6, PRSS23, EHBP1, LDHA, CDK6, ZEB2, PRELID2,
RRM2, COL5A1, TFPI, GFPT1, CDC42BPA, SMYD3, ZBTB20, DIAPH3, DPYSL3, SAMD9L, FBXL7, ASPM, ANLN, ACTN4, PICALM, VCL, SPAG9, HLA-C, ZC3H11A, ZNF217, HNRNPU, SPTBN1, FNDC3B, P4HB, MX2,
TRIO, SPARC, RAD21, PGK1, SPATS2L, HDAC9, UAP1, DDX5, BRIP1, MARCKS, TUBB, NUFIP2, PXDN, SCLT1, DHRSX, IQGAP1, SOD2, LOC112694756, GNB4, VEGFC, IFIH1, IGF2R, USP9X, AHNAK2, TPST1
